# Up-regulated Genes In Cortex Of 2 Mon HD Q175 Mice Vs Q20 PMID26900923

Organism: Mus musculus
Source: Enrichr library HDSigDB Mouse 2021
Set type: gene signatures collected for Huntington's disease research
Resource: https://www.hdinhd.org/

Genes (15):
- Hrg (histidine-rich glycoprotein)
- Alb (albumin)
- Apob (apolipoprotein B)
- Fgg (fibrinogen gamma chain)
- Hpd (4-hydroxyphenylpyruvic acid dioxygenase)
- Grk4 (G protein-coupled receptor kinase 4)
- Orm1 (orosomucoid 1)
- Mug5 (murinoglobulin 5)
- Cyp1a2 (cytochrome P450, family 1, subfamily a, polypeptide 2)
- Fga (fibrinogen alpha chain)
- Gc (vitamin D binding protein)
- Tat (tyrosine aminotransferase)
- F2 (coagulation factor II)
- Ambp (alpha 1 microglobulin/bikunin precursor)
- Pck1 (phosphoenolpyruvate carboxykinase 1, cytosolic)

Study: PMID:26900923
